Organism: Homo sapiens
Source: Enrichr library LINCS L1000 Chem Pert
Set type: genes differentially expressed after treatment with a drug or compound
Resource: https://clue.io/

Up-regulated or higher (105):
- A2M (alpha-2-macroglobulin)
- ACKR3 (atypical chemokine receptor 3)
- ADIRF (adipogenesis regulatory factor)
- ADM (adrenomedullin)
- AKR1B1 (aldo-keto reductase family 1 member B)
- ARAP2 (ArfGAP with RhoGAP domain, ankyrin repeat and PH domain 2)
- BCL2L1 (BCL2 like 1)
- BCL6 (BCL6 transcription repressor)
- BMP2 (bone morphogenetic protein 2)
- CA2 (carbonic anhydrase 2)
- CD52 (CD52 molecule)
- CDCP1 (CUB domain containing protein 1)
- CDKN1A (cyclin dependent kinase inhibitor 1A)
- CHMP1B (charged multivesicular body protein 1B)
- CLU (clusterin)
- COL2A1 (collagen type II alpha 1 chain)
- COX7A1 (cytochrome c oxidase subunit 7A1)
- COXFA4L2 (cytochrome c oxidase hypoxia associated subunit FA4L2)
- CXCL8 (C-X-C motif chemokine ligand 8)
- DHRS2 (dehydrogenase/reductase 2)
- DNAJB1 (DnaJ heat shock protein family (Hsp40) member B1)
- DNAJB9 (DnaJ heat shock protein family (Hsp40) member B9)
- DUSP7 (dual specificity phosphatase 7)
- ENO2 (enolase 2)
- EPHX1 (epoxide hydrolase 1)
- F13A1 (coagulation factor XIII A chain)
- F8 (coagulation factor VIII)
- FADS3 (fatty acid desaturase 3)
- FGFR3 (fibroblast growth factor receptor 3)
- FHL1 (four and a half LIM domains 1)
- FOLR1 (folate receptor alpha)
- GALNT14 (polypeptide N-acetylgalactosaminyltransferase 14)
- GDF15 (growth differentiation factor 15)
- GLS (glutaminase)
- GPX3 (glutathione peroxidase 3)
- GSTM3 (glutathione S-transferase mu 3)
- HBB (hemoglobin subunit beta)
- HCAR3 (hydroxycarboxylic acid receptor 3)
- HEBP1 (heme binding protein 1)
- HLA-C (major histocompatibility complex, class I, C)
- HMOX1 (heme oxygenase 1)
- HSPA1A (heat shock protein family A (Hsp70) member 1A)
- HSPB8 (heat shock protein family B (small) member 8)
- ID1 (inhibitor of DNA binding 1)
- IER5 (immediate early response 5)
- IGFBP3 (insulin like growth factor binding protein 3)
- IGFBP7 (insulin like growth factor binding protein 7)
- IL1B (interleukin 1 beta)
- IL32 (interleukin 32)
- IL6 (interleukin 6)
- KAZN (kazrin, periplakin interacting protein)
- KCNK1 (potassium two pore domain channel subfamily K member 1)
- KLF10 (KLF transcription factor 10)
- KLF11 (KLF transcription factor 11)
- KLF5 (KLF transcription factor 5)
- KRT17 (keratin 17)
- LAMA5 (laminin subunit alpha 5)
- LARP6 (La ribonucleoprotein 6, translational regulator)
- LIMCH1 (LIM and calponin homology domains 1)
- LPCAT1 (lysophosphatidylcholine acyltransferase 1)
- MAST4 (microtubule associated serine/threonine kinase family member 4)
- MFAP5 (microfibril associated protein 5)
- MGP (matrix Gla protein)
- MSLN (mesothelin)
- MT1E (metallothionein 1E)
- MT1F (metallothionein 1F)
- MT1M (metallothionein 1M)
- NTRK2 (neurotrophic receptor tyrosine kinase 2)
- P4HTM (prolyl 4-hydroxylase, transmembrane)
- PAK6 (p21 (RAC1) activated kinase 6)
- PDK4 (pyruvate dehydrogenase kinase 4)
- PEG3 (paternally expressed 3)
- PLK2 (polo like kinase 2)
- PPARD (peroxisome proliferator activated receptor delta)
- PRKACB (protein kinase cAMP-activated catalytic subunit beta)
- PTGES (prostaglandin E synthase)
- PTGS2 (prostaglandin-endoperoxide synthase 2)
- PTHLH (parathyroid hormone like hormone)
- RAB38 (RAB38, member RAS oncogene family)
- RBP4 (retinol binding protein 4)
- RHOB (ras homolog family member B)
- RHOF (ras homolog family member F, filopodia associated)
- RRAD (RRAD, Ras related glycolysis inhibitor and calcium channel regulator)
- RSL1D1 (ribosomal L1 domain containing 1)
- S100P (S100 calcium binding protein P)
- SCG5 (secretogranin V)
- SDC4 (syndecan 4)
- SIK1 (salt inducible kinase 1)
- SLC16A3 (solute carrier family 16 member 3)
- SLC22A5 (solute carrier family 22 member 5)
- SLC4A4 (solute carrier family 4 member 4)
- SLC6A8 (solute carrier family 6 member 8)
- SPINT2 (serine peptidase inhibitor, Kunitz type 2)
- SST (somatostatin)
- STC2 (stanniocalcin 2)
- SYBU (syntabulin)
- TGFA (transforming growth factor alpha)
- TNFAIP3 (TNF alpha induced protein 3)
- TNFRSF11B (TNF receptor superfamily member 11b)
- TNS1 (tensin 1)
- TOB1 (transducer of ERBB2, 1)
- VCAM1 (vascular cell adhesion molecule 1)
- VEGFA (vascular endothelial growth factor A)
- ZNF185 (zinc finger protein 185 with LIM domain)
- ZNF423 (zinc finger protein 423)

Down-regulated or lower (85):
ACOT9, ACP3, ACSL3, AMIGO2, ANP32E, APOD, ASL, ATF5, ATP2C1, AURKB, AZGP1, BCHE, CDC25B, CEACAM6, CEP15, CFLAR, CHL1, CHMP6, CILP, CKAP4, COL1A2, COL3A1, COL5A2, CTSK, DBI,
DMD, DMXL1, DPYSL3, DSG2, ETV1, GALC, GLO1, GTPBP8, GUSBP11, HEPH, HERC6, HMGB1, HNRNPH3, HPGD, IFI35, IFI44L, IGHD, IGHM, IGLL3P, INTS3, JCHAIN, LAMA4, LOC100272216, LSS, LUM,
MAN1A1, MEIS2, MLPH, MSRA, MUC1, NAT1, NID1, NOTCH2NLA, NTS, PDGFRA, PLCB4, PPIE, PSIP1, PSMD4, PTCH1, RAB31, SMC4, SMS, SMYD3, SORL1, SPON2, SYNCRIP, SYNM, TCN1, TCTA,
TLE4, TMSB15A, TOP2A, TPM4, TRH, TRMT5, TUBB4B, YME1L1, ZEB1, ZNF586

Gene list: LJP006 PC3 24H-BMS-387032-0.37
